Organism: Homo sapiens
Source: Enrichr library L1000 Kinase and GPCR Perturbations
Set type: genes differentially expressed after knockdown, knockout, mutation or overexpression of the named gene
Resource: https://clue.io/

Up-regulated or higher (300):
ZBTB7A, NDOR1, RNLS, TUB, ATP5F1A, HOXB9, VDAC2, RPS13, SDHAF3, CDH19, TRMU, HUWE1, CYP2C8, CCR4, RHPN1-AS1, PCDHA5, NHERF4, SV2C, BAK1, RPL23A, NCS1, FMR1, ADGRL1, COLEC12, SSX7,
PASK, GATD3, SIRT7, CACNG4, TECR, TXN2, SLC1A4, TNPO3, WDTC1, VAX2, HIPK3, ATP5PO, BMAL2, NIPBL, SMAD5-AS1, BACE2, RAMP3, LZTS3, CLEC4E, GPR50, ITGB3, VPS26C, TNS4, GOLGA6A, GRM5,
SLCO1B1, PDE1B, ULBP1, SEC63, PROZ, SSBP2, NCK1, ST3GAL6, GPR65, MEGF8, GPX3, ARHGEF6, MTFR1, PKLR, ARHGAP15, C1QTNF1, AZIN1, CALCB, C14orf93, CDKAL1, CSF2RA, CPVL, PRPSAP1, EIF3M, SLC6A5,
ACKR5, POLR3G, SEPTIN4, STOML1, EIPR1, KCNAB3, POLH, KLHL26, SMARCC1, APOOL, KIF3B, BBOX1, FASTKD2, NDC1, KCNIP2, SETD4, HDAC4, U2SURP, PUS3, LAMA1, IKZF1, SLC67A1, NTRK3, ATP5MC3, PACSIN3,
HSD17B1, LSM2, BTN2A1, SASH3, CEACAM4, TRIM66, HNF1A, B3GALT5, SLC6A11, ERI2, SCUBE3, TXNL4A, TNFSF10, MDH1, IQGAP1, TSC22D4, DNAL4, GORASP2, FYB1, LZTS1, RAB40C, DENR, MOK, AANAT, STOM,
LOC339290, PCID2, RPL41, VPS4B, HOXB5, BCR, CT62, SLC35H1, MT1H, MAGEA8, FASTKD4, LINC01558, SH2D1A, NUDT3, GGA1, NUP42, FAM76A, SULT1E1, DENND1C, LIG3, FBXO42, IL22, POU6F1, RNF39, OCLM,
TNFRSF8, MTF2, APOBEC3G, HOXA4, G6PC1, CXCR3, NDUFAB1, GAP43, HFE, TACR1, CCNA1, TMPRSS15, RPS19, ACSM5, KLK14, CFI, SCP2, CYP19A1, IVNS1ABP, CRYL1, TRPV5, C11orf16, BORCS6, SPN, MINAR1,
RPAP1, MAP1A, MCC, AMBN, SLC20A2, BCL2L2, HRG, TAP2, IL16, ABHD6, QSER1, ACOT7, CD40LG, RTCA, L2HGDH, SUB1, IFNAR2, CPT2, PHYHIP, NEUROD1, KIR2DL2, TFDP1, FRAT1, LIPE, HPSE,
VPS45, VSIG4, TMOD2, THAP11, ASAP1-IT1, EMSY, GSTA3, SERPINA3, SSRP1, STRN, WDR59, AVIL, RPL18, WARS2, FAM153A, MMP14, OR6A2, SDHB, MAP7D3, AGRP, RMI1, ZFP64, PSMC5, NFATC3, TTPAL,
ABCG5, FUT3, AFF4, WAC, ANKRD6, UBXN1, PRR7, TRPM3, CRYAB, TNFRSF9, LTA, ELAC1, BRD7, SLC4A8, EBF2, C6orf47, IBTK, ST20, CENPM, CBLN1, SARDH, DSCC1, ANKRD27, LOC399904, OR5I1,
RFPL3, STAM2, FPR2, CLBA1, EBNA1BP2, CAPN5, GRM1, PCDH17, ORC6, CDKL3, C1GALT1C1, AURKC, CBL, DPH2, APOH, BBC3, NIPAL2, PNMA2, ATP5MJ, EXO1, GGTLC2, RAB3GAP2, TACC1, GEMIN2, TFPT,
GDAP2, CD68, LEP, HADHA, CPLX2, CDH3, FRS3, IL21, CEP76, IST1, TMPRSS2, PIK3R3, PNLIP, PTGER2, FKBP14, VPS41, MRPL35, PLEKHO2, PLSCR1, ADRB2, FYCO1, MBD2, SLA, HSPG2, POU2F1

Down-regulated or lower (300):
ABCC10, ABO, ABT1, ADAM11, ADAM7, ADH7, ADRA1A, AGBL3, AMN, AMOT, ANKMY2, AP4E1, APOL5, ARHGAP35, ASIC4, ATN1, ATXN3L, AVPR1A, BAZ2A, BRSK2, BTBD3, CABP2, CABP5, CACNB3, CALY,
CANT1, CBX5, CC2D1A, CCR10, CD2, CD27, CD3E, CD5, CD80, CEP135, CFP, CHAT, CHRNA1, CLSTN1, CLUL1, CNTLN, COA7, CR1, CRB1, CRYBA1, CRYBA2, CSRNP3, CYP4A22, DCAF8, DDX47,
DDX49, DIRAS2, DLX2, DNAI4, DNM1, DTL, DYNC1LI1, EDDM3A, EEF1E1, EFCC1, ELOA2, EPYC, ERN1, ETV3, EXOSC1, EXPH5, F2RL3, FAM120C, FBLN2, FLII, FLJ21369, FOXB1, FRMD1, GAD2, GARNL3,
GDF9, GLI2, GLRA1, GNAT3, GNGT1, GP1BB, GP5, GPR173, GPR25, GPR45, GPR75, GRIA4, GRIK4, GSTM4, GTF2H1, H4C6, HCRTR1, HIC1, HLA-DRB6, HMGA1, HOXB8, HPCAL4, HR44, HTR3B, HYAL3,
IFNA1, IFRD2, IGHMBP2, IGHV5-78, IHH, IL37, ILRUN, INPP5K, INSL5, JMJD6, KBTBD4, KCNH1, KCNV2, KCTD17, KDM3A, KDM5A, KIAA1654, KLF11, KRT38, KRT75, KRT83, KRTAP5-8, KRTAP5-9, LAMB4, LARP4B,
LCE2B, LCK, LGALS8, LOC100507164, LOC400084, LRIT1, MAGEB4, MAP2K4, MAP4, MAPK13, MAPKAPK2, MEPE, MPL, MRPS18C, MST1R, MYO3A, N4BP1, N4BP2L2-IT2, NAA80, NCKAP1, NCSTN, NECTIN2, NEIL1, NEMF, NIN,
NKX6-1, NLGN4Y, NOTCH1, NPAS3, NR2F6, NSFL1C, NSUN6, NT5C, OAZ2, OCM2, ODF1, ONECUT1, OPLAH, OPN1SW, OR1G1, OR7C2, OR7E19P, OTOF, P2RX2, PAEP, PAGE1, PAPOLB, PAQR5, PAX3, PBOV1,
PCDHA3, PCIF1, PDC, PDE6A, PDE6B, PDE6G, PDX1, PDYN, PEF1, PIAS3, PITX2, PLEKHG6, PLP2, POF1B, POLR2J, POMZP3, PPEF2, PPFIA2, PPIAL4A, PPP1R2C, PPP1R37, PRB3, PRICKLE3, PRKD1, PRKRIP1,
PRMT8, PRPF4, PRRG2, PSMB7, PTPN21, PYGO1, RAB11B, RAB15, RAB3B, RAB3GAP1, RASA3, RBMXL2, RELB, RHOBTB2, RINT1, RLF, RNF40, RNH1, ROR1, RORB, RPL13P5, RPL19, RPL27, RPL9, RPS10,
RPS6, RPS6KB2, RTF1, RUNDC3A, S100A10, S100G, SCLY, SCN3A, SCN5A, SCRT1, SCT, SERGEF, SETD2, SH3BGR, SIAH1, SLC9A3, SMARCB1, SMARCD1, SMCP, SMG7-AS1, SMO, SNU13, SOHLH2, SOX30, SPANXC,
SPATS2L, SPRED2, SPRING1, SPTA1, SRP19, SRPRA, SRY, STRAP, SYNGR4, TAF6L, TAFAZZIN, TBL1Y, TCF3, TCL6, TEDAR, TEF, THAP7, TIMM17A, TLX3, TNFRSF21, TNFRSF4, TOP3B, TP53AIP1, TPT1, TRPC5,
TSC22D3, TSSC4, UBXN7, UFD1, UQCRFS1, USP11, UTP25, VENTXP1, WASHC4, WDR55, WNT8B, WTAP, ZBTB43, ZFPL1, ZFR2, ZFY, ZNF14, ZNF257, ZNF263, ZNF35, ZNF407, ZNF440, ZNF749, ZNF75D, ZW10

Set: EPHA3 knockdown 96h HT29
